Organism: Homo sapiens
Source: Harmonizome dataset NIBR DRUG-seq U2OS MoA Box Gene Expression Profiles
Set type: drug perturbation
Association: gene-drug perturbation associations by differential expression of gene following drug perturbation
Measurement: gene expression by RNA-seq

Decreased expression (1):
- MMP14 (matrix metallopeptidase 14)

Gene list: AA-35-LB45_1uM
Dose=1uM, Amoxapine, 5-HT Reuptake Inhibitors;5-HT2A Antagonists;Norepinephrine Reuptake Inhibitors targeting HTR2A, SLC6A2, SLC6A4 (Novartis, 2170)
Link: https://pubchem.ncbi.nlm.nih.gov/compound/2170
